Silenced gene: METRNL
Species: Homo sapiens
Database: CM4AI KOLF21J CRISPRi Gene Perturbation Atlas, Harmonizome

Up-regulated genes (252):
TMPRSS3, PRRT1B, IL2RA, FAM222A, PCDHGA2, ATE1, STK24, CYP2C9, RBBP8NL, CETN3, PXT1, SLC25A2, LRRC71, IL9R, SERTAD4, ALX1, PTPRC, NOTCH3, CMPK1, CD33, TRIM37, BTN1A1, IL2RB, KLK2, LOC114841035,
SLC6A18, SLC38A3, C7orf57, H2BC1, EMCN, MYEOV, C19orf67, CSTA, EEF1A1, ADIPOR2, ASTL, FAM131B, ABCA9, LRRC2, PRR18, VSTM1, PDE6C, ATP2B2, FGL2, TNFRSF4, AQP7, MPZL2, COPA, DDX53, IL17B,
CABP7, PRMT6, OR13G1, ZRANB2, ABCA8, KMO, RPS27, PEBP4, EVI2A, RHAG, SMIM31, KIAA0825, PA2G4, TACSTD2, ORM2, CPB1, AIPL1, PORCN, TREX2, HPGD, MUC16, C8orf90, HMGCL, HSP90AB1, RPL36AL,
PNOC, AADACL4, NUF2, GPR141, GNLY, FNDC7, SCGN, EIF3CL, EIF2B5, RNF216, GGPS1, GREP1, TRIM69, ARL6IP5, H4C4, PIK3R6, POU1F1, PKDREJ, SERTM1, BCCIP, HNF1A, COG1, PCDHB6, SERF2, POTEE,
VPS72, DOK7, LDAH, IL21R, MGAT4B, TCP11X2, BTN2A2, TRAPPC3, SUSD2, CCDC27, NOTCH1, DHX38, TBX6, ZC3H11C, PRB1, FBF1, SELPLG, GLOD5, CCDC200, PDE7B, LIPK, PMIS2, NDUFC2, RPL10, CCNI2,
FOXD1, TNNI1, OTP, EXOC3L1, COX7A1, ECHDC2, DOK2, SLC47A2, FOXS1, SLC46A3, ZSCAN25, SIGLEC9, RTN4RL1, MAJIN, FAM227A, FCER1G, REXO2, CATSPERH, PCDH12, CSGALNACT2, CYB5R4, MAG, POTEI, SPRR2F, TGM4,
IQCF1, IRX5, DMAP1, AOC2, NLRP9, BCL10, ARPC2, LGI1, CAPS2, CCDC170, MON1A, ZNF106, SCGB1A1, SH2D1B, CFAP45, NPPA, PADI4, POU2AF2, MZB1, MEIOSIN, RAN, GOLGA8M, TTC16, TDRD9, MYH13,
SLC22A9, CFI, PSMA8, C7orf25, ATP6V0A2, OR52A5, LHFPL6, FNDC8, ARHGAP20, SPATS1, CTSF, ANKRD30B, MTMR4, MSX1, REN, MAT2B, CD34, SNRPD2, LRRC72, PKD2L1, IER5L, TEX12, OR52E8, RPUSD4, GRB14,
LHX1, MUC3A, CST7, TAS2R20, CPHXL, TRIM31, USP31, ALDH3A1, MAGED4, MAP1LC3C, BCL9L, MEIKIN, MUC20, SP7, KLK7, SLC26A4, PAX7, KCNA5, KLHL2, DEPDC7, S100P, RS1, NRROS, MID1IP1, SLC10A5,
RBP3, PRDX1, HNRNPLL, STEAP4, SIGLEC1, LCN12, KIAA0513, GAL3ST2, RGS11, A1CF, EBF2, LRRC25, GJB1, SLC26A9, PDILT, SLC18A3, SLC22A7, UGT2A1, NRSN1, DDRGK1, FGF7, GSTT2B, RPL21, LHFPL7, WT1,
DNAAF6, POU2AF1
